Set: CPC008 VCAP 24H-ncgc00185094-01-10.0
Species: Homo sapiens
Database: Enrichr library LINCS L1000 Chem Pert
Set type: genes differentially expressed after treatment with a drug or compound
Resource: https://clue.io/

Up-regulated or higher (11):
- ACTB (actin beta)
- AKT1 (AKT serine/threonine kinase 1)
- APOBEC3G (apolipoprotein B mRNA editing enzyme catalytic subunit 3G)
- ASGR2 (asialoglycoprotein receptor 2)
- C6orf47 (chromosome 6 open reading frame 47)
- CD207 (CD207 molecule)
- CDKN2A (cyclin dependent kinase inhibitor 2A)
- COPE (coat protein complex I subunit epsilon)
- FOXG1 (forkhead box G1)
- NOTCH1 (notch receptor 1)
- ZWILCH (zwilch kinetochore protein)

Down-regulated or lower (17):
- RFX1 (regulatory factor X1)
- PLSCR2 (phospholipid scramblase 2)
- BZW1 (basic leucine zipper and W2 domains 1)
- ATXN2L (ataxin 2 like)
- SERPINB13 (serpin family B member 13)
- ITPR1 (inositol 1,4,5-trisphosphate receptor type 1)
- ZNF10 (zinc finger protein 10)
- CTSL (cathepsin L)
- KYAT3 (kynurenine aminotransferase 3)
- NQO2 (N-ribosyldihydronicotinamide:quinone dehydrogenase 2)
- CASP1 (caspase 1)
- LDAH (lipid droplet associated hydrolase)
- IKBKB (inhibitor of nuclear factor kappa B kinase subunit beta)
- CEP290 (centrosomal protein 290)
- ACKR1 (atypical chemokine receptor 1 (Duffy blood group))
- AOX1 (aldehyde oxidase 1)
- SLC29A1 (solute carrier family 29 member 1 (Augustine blood group))
